Gene set: OGFOD2
Species: Homo sapiens
Database: Harmonizome dataset LINCS L1000 CMAP CRISPR Knockout Consensus Signatures
Description: 2-oxoglutarate and iron-dependent oxygenase domain containing 2.  (NCBI Entrez Gene Database, 79676)
Link: https://ncbi.nlm.nih.gov/gene/79676
Set type: gene perturbation
Association: gene-gene associations by differential expression of gene A following perturbation of gene B
Measurement: gene expression by L1000 assay

Increased expression (249):
RB1, FRS2, CEMIP, RCBTB2, CCP110, CHP1, IFI6, RHOB, IFI27, IFIT1, ZMAT3, PLAT, ALDH1A3, ACTA2, ERAP2, PDP1, CLU, GUCY2C, H2BC5, ZKSCAN1, THBS2, RTN2, CXCL12, KLF6, DUSP10,
TSC22D1, AKAP12, THBS1, AEBP1, VCAN, MYB, AOX1, PBX3, DDAH1, PODXL, MAB21L1, EIF2S3, PALLD, METRN, RHOBTB3, ZNF652, CITED2, IRS2, CASP2, FAR2, RMND1, SH3YL1, BAMBI, PSAP, BPHL,
DKK1, B3GNT2, NAT1, SSR3, HLA-DRA, FNBP1L, RSL1D1, GATA6, NREP, PTGES, HSPB8, CRK, DACT1, GREM1, MX1, ZNF665, TSPAN1, GNA13, CLEC11A, CCL14, EXPH5, RARRES2, CAMK2N1, MPO, CHRNA3,
LAMB1, IFIT3, ZNF430, MCOLN1, STMN2, ISG15, SULF1, CEBPA, COG2, REEP1, ALAD, ARHGAP29, PROM1, DBT, STEAP3, TNFSF10, CCNA2, SNAPC1, ABHD17B, TOB1, TOX3, KLF9, DAZAP2, LGALS3BP, LRP4,
RGS4, MDM2, LIMA1, EGR1, COBL, CXCL8, RAB11FIP1, DLD, NUAK1, TICAM1, EEF1A2, CSRP2, H2AC6, NMD3, ACOX2, RUNX1, PLAAT4, CCN2, MYO1B, CD1B, MICB, TWIST1, NUTF2, PTGER4, INHBA,
FHOD3, BTG1, TMEM47, DUSP5, TUBB2B, TAF9B, MRPS18B, ZNF394, SRPX, NR2F2, CCT2, SFRP4, CD4, EXOC5, CTSS, PCYOX1, ACAT1, SCAMP1, LMCD1, DCN, STC1, PLCB4, TLR4, EIF5A, HSD11B2,
TUFT1, C3orf52, DCAF10, MED6, GLTP, IKZF5, HOXC6, HTATIP2, MAB21L2, CMAHP, PLK2, NAV3, GNPTAB, PLIN3, YEATS4, PDE4B, MTARC2, NRCAM, TPPP3, IL7R, SLC12A2, TADA2A, TCF7L2, C7, RAB4A,
GATC, TLR5, KCTD20, NFYB, ZNF277, RAB23, INTS7, TFRC, FMO4, CH25H, UBXN7, DIXDC1, SMU1, ADAM10, NUDT4, RGCC, C14orf132, MAN1C1, H2BC9, IKBKE, SCARB2, ARPC3, ALOX5AP, COL10A1, ADD3,
GAS1, OGDHL, PKIA, SYBU, LXN, MINDY2, RFC2, SERPINA5, NFKB2, SLC31A2, CHMP1B, ADPRM, DNAJC6, NIP7, MKNK2, TUBB2A, PMAIP1, OLR1, METAP2, DEFB1, SERPING1, TTC39A, RIN2, CHKB, HLA-DQA1,
ADM, DUSP1, ASAP1, RANBP9, CXCL1, ATF3, FMO2, ZNF264, VASH2, GPRC5A, RNFT1, AZIN1, FOXN3, FBLN1, FBN1, GUSBP3, DACH1, CHGB, SLC39A9, HLA-DPA1, ACOT7, RBM48, ANXA2P2, ELF1

Decreased expression (250):
TM4SF1, KRT14, TLCD3A, KRT6A, KRT17, RPS4Y1, AKR1C3, CASP10, KRT16, HOPX, RNASE1, SFN, KRT5, SPRR1B, KRT6B, PDGFD, KLK5, HPGD, SIRT3, PERP, P2RY14, CHI3L1, LGR5, MMP7, PKP1,
GNAS, CXCL9, ARPP19, SERPINB5, IDO1, DNAJA3, TMEM41B, TSPYL5, SLPI, TNS3, LMO3, FABP4, PCP4, ALDH1A1, PI3, GLS, FOXG1, MPZL2, AKR1C2, CX3CL1, LDOC1, AKR1C1, AMDHD2, CNPY2, IARS2,
CD40, HMGN3, EIF1AY, HYOU1, DSG3, MALL, SST, COL9A2, AKR1B10, XCL1, STEAP1, NTRK2, SELENOP, AIM2, MMP1, PFKP, HMG20B, CLEC2B, A2M, OLFM4, ID1, GRIA2, COL1A2, WT1, GJA1,
PON3, MLF2, ABCC1, SLC7A1, TFPI, ATP11B, TNFAIP6, IL27RA, KRT1, PNOC, TNFRSF17, NECTIN3, ZNF512B, NUCB1, PTP4A3, ZMPSTE24, KANK1, MMP9, CCND2, MAPK6, SLC7A5, SMAD7, S100A2, GZMB, CSGALNACT1,
SLC38A1, MAT2A, PPFIA1, TMEM165, MEOX1, TGFBI, TMEM147, HGSNAT, MYO5C, FGFBP1, ZNF589, SPINK5, NDUFC1, PPP1R16B, FGG, GOLGA8A, GOLT1B, PTH2R, COPS7A, ADAMDEC1, NMU, LY6D, TUBG1, MICAL2, PTOV1,
RAD23A, FAM30A, TES, DYNC1LI2, YIF1A, APOA1, RAB38, SLC33A1, APOB, GOLGA8H, DSG1, SERPINA1, MEOX2, IMPA2, NPTX1, CXCL11, TRAPPC3, CD151, VAMP1, SFTPB, COL4A6, MATN2, IL18RAP, CCDC92, DNAJB6,
GIMAP6, RABAC1, SAR1B, FKBP11, STC2, CXCL10, TACSTD2, SLC6A14, CPE, SPRR1A, UNC50, PFN2, PNKP, TSPYL2, RERE, F5, SOX17, NELFCD, CDK2AP1, NUCB2, TRIT1, EPAS1, SOX11, CBX5, VBP1,
TNFAIP8, EML3, GPR171, ARF3, DHX29, PPP2R2B, TRIM29, KRT81, CSF2RB, G6PD, LAPTM4B, ARG2, ZBED2, UBR4, MINK1, ABCB1, ANPEP, LYN, DPEP3, KEAP1, IRF2, PRKCB, MAZ, ACADVL, ALB,
TACC3, BCAT2, DSC2, LTBR, PIEZO1, TXNDC15, CP, QPCT, TFEC, NSG1, FABP7, SPEN, FOXM1, DHRS1, SPARCL1, RNF130, STX4, LYPD3, BET1, BMP2, SEPTIN2, KIF18B, PLAAT1, TPI1, CENPT,
MGRN1, TALDO1, PGGHG, SUSD5, KRT10, LGSN, APOD, IL1RN, KLK7, CLIC3, ICMT, NKX2-2, GSTP1, RERGL, SMARCC2, GZMH, KIF5B, GTF2IRD1, COL9A1, CCNE1, CXCL14, KYNU, IL32, COL6A2, MCUB
